LJP006 LNCAP 24H-AZD-5438-3.33
Homo sapiens, Enrichr library LINCS L1000 Chem Pert

Set type: genes differentially expressed after treatment with a drug or compound
Resource: https://clue.io/

Up-regulated or higher (120):
ABCG2, ADM, AIF1, AKAP8L, ALOX5AP, AREG, ATF3, BAX, BCL3, BCL6, BEX4, BHLHE41, BIRC3, C6orf62, CAPN6, CASK, CCL2, CCL8, CDKN1A, CEBPB, CEMIP2, CFB, COL4A1, CTSS, CYLD,
DMPK, EMX2, FAS, FBXW7, FCER1G, FGG, FOLR1, FOSL2, FOXO1, FTH1, G0S2, GAB2, GADD45A, GATA6, GBP1, GNPDA1, GPR137B, H2AC6, H2BC21, H2BC5, H4C8, HMOX1, HSPB8, IER5, IFITM1,
IGFBP3, IL32, IRS1, ITGAM, KDM6A, LAPTM5, LCP1, LGALS8, LST1, LTB, LYPD1, MAFB, MAFF, MAFG, MAP3K8, MBNL2, MEF2C, MINDY1, MIR22HG, MME, MMP1, NCAM1, NCF2, NFIL3, NFKBIA,
OXA1L, PEG10, PELI1, PLEKHF2, PLK2, PPP1R15A, PSTPIP2, PTN, PTPRE, QPRT, RBP1, RELB, RGCC, RNASE1, RPL31, RRAGC, RRS1, RSL1D1, RUNX3, RYBP, SCG5, SESN1, SLC2A1, SLC30A1, SLC7A7,
SLC7A8, SOD2, SPON1, SST, TICAM1, TIGAR, TMEM45A, TNFAIP2, TNFAIP3, TNFRSF21, TPP1, TRIB2, TUBB2A, WT1, XIST, ZFP36, ZFP36L1, ZMAT3, ZNF264, ZNF91

Down-regulated or lower (158):
ADGRG6, ALDH1A3, ANP32E, APOBEC3B, ARL6IP1, ASF1B, ASPM, ASS1, ATF5, BACE2, BCHE, BIRC5, BLM, BLMH, BRCA1, BUB1, C2CD5, CAV1, CCNA2, CCNB2, CD24, CDC20, CDC25A, CDC25B, CDC6,
CDCA3, CDK1, CDKN3, CENPE, CENPF, CENPN, CENPU, CEP55, CKS2, COMMD3, DCT, DDAH1, DEK, DEPDC1, DEPTOR, DHFR, DHRS9, DLGAP5, DNAJC9, EFCAB11, EMP2, ETV1, EZH2, F2R, FANCI,
FEN1, FHL1, FOXM1, FXYD3, GAL, GALNT1, GALNT7, GINS2, GMDS, GNE, GTSE1, H2AX, H2AZ2, HAT1, HJURP, HMGB1, HMGB2, HMMR, HOMER2, HOXC6, IGHM, IGL, IGLL3P, ITGAE, ITGB3BP,
ITGBL1, JCHAIN, JPT1, KIF15, KIF20A, KIF23, KIF4A, KRT18, LIMCH1, LMNB1, LUM, MAD2L1, MALL, MCAM, MCM3, MCM4, MCM6, MCM7, MELK, MGP, MKI67, MTARC1, MYBL2, NCAPD3, NCAPG2,
NCAPH, NDUFB2, NEBL, NEK2, NETO2, NFIB, NMU, NQO1, NUP93, NUSAP1, PBK, PCLAF, PHYH, PIMREG, PLCB4, PLK1, PLS3, PPIB, PRAME, PRC1, PSAT1, PSIP1, PTGDS, PTTG1, RACGAP1,
RANBP1, RBBP4, RNASEH2A, RPA3, RRM2, SHCBP1, SMC2, SMC4, SNAP25, SORD, SPDEF, SPTBN1, STK39, STMN1, TACC3, TFPI, TIMELESS, TMPO, TMSB15A, TOP2A, TPX2, TRIP13, TRMT5, TSPAN13, UBE2C,
UCHL1, VRK1, VSNL1, YKT6, ZBTB20, ZDHHC6, ZWILCH, ZWINT
